Set: gabexate-4220
Species: Homo sapiens
Database: Harmonizome dataset CMAP Signatures of Differentially Expressed Genes for Small Molecules
Set type: small molecule perturbation
Association: gene-small molecule associations by differential expression of gene following small molecule perturbation
Measurement: gene expression by microarray

Increased expression (99):
- DDX3Y (DEAD-box helicase 3 Y-linked)
- RAB36 (RAB36, member RAS oncogene family)
- CTNS (cystinosin, lysosomal cystine transporter)
- PPP2R5A (protein phosphatase 2 regulatory subunit B'alpha)
- FCAR (Fc alpha receptor)
- BRD7P3 (bromodomain containing 7 pseudogene 3)
- UGT2B15 (UDP glucuronosyltransferase family 2 member B15)
- FXYD2 (FXYD domain containing ion transport regulator 2)
- LOC284244
- H2AX (H2A.X variant histone)
- FOXRED2 (FAD dependent oxidoreductase domain containing 2)
- RIC3 (RIC3 acetylcholine receptor chaperone)
- ALPG (alkaline phosphatase, germ cell)
- EPHA3 (EPH receptor A3)
- KLHL35 (kelch like family member 35)
- FCER1A (Fc epsilon receptor Ia)
- FNDC11 (fibronectin type III domain containing 11)
- CHST4 (carbohydrate sulfotransferase 4)
- EMILIN1 (elastin microfibril interfacer 1)
- ANGPT2 (angiopoietin 2)
- CLIC2 (CLIC family member 2)
- RBMY2FP (RNA binding motif protein Y-linked family 2 member F, pseudogene)
- SRPX2 (sushi repeat containing protein X-linked 2)
- OR51E2 (olfactory receptor family 51 subfamily E member 2)
- CHRM2 (cholinergic receptor muscarinic 2)
- NGF (nerve growth factor)
- CR1 (complement C3b/C4b receptor 1 (Knops blood group))
- IGLV1-44 (immunoglobulin lambda variable 1-44)
- PPP1R37 (protein phosphatase 1 regulatory subunit 37)
- PMFBP1 (polyamine modulated factor 1 binding protein 1)
- MCPH1 (microcephalin 1)
- IFNA2 (interferon alpha 2)
- TRAT1 (T cell receptor associated transmembrane adaptor 1)
- SMG7-AS1 (SMG7 antisense RNA 1)
- GNMT (glycine N-methyltransferase)
- PYY (peptide YY)
- SPAG11A (sperm associated antigen 11A)
- AKT2 (AKT serine/threonine kinase 2)
- EDDM3B (epididymal protein 3B)
- TRAPPC9 (trafficking protein particle complex subunit 9)
- NPPC (natriuretic peptide C)
- CCNP (cyclin P)
- CHRND (cholinergic receptor nicotinic delta subunit)
- CABP1 (calcium binding protein 1)
- GRIN2B (glutamate ionotropic receptor NMDA type subunit 2B)
- PTPRG (protein tyrosine phosphatase receptor type G)
- IL5RA (interleukin 5 receptor subunit alpha)
- GPR37L1 (G protein-coupled receptor 37 like 1)
- PAX8 (paired box 8)
- HDC (histidine decarboxylase)
- LOC145678
- FGG (fibrinogen gamma chain)
- RASAL1 (RAS protein activator like 1)
- CLEC10A (C-type lectin domain containing 10A)
- CD72 (CD72 molecule)
- KLF9 (KLF transcription factor 9)
- SLCO1B1 (solute carrier organic anion transporter family member 1B1)
- STAT3 (signal transducer and activator of transcription 3)
- HYAL1 (hyaluronidase 1)
- EYA2 (EYA transcriptional coactivator and phosphatase 2)
- ESPN (espin)
- ZNF135 (zinc finger protein 135)
- CCR4 (C-C motif chemokine receptor 4)
- ERICH1 (glutamate rich 1)
- GDF10 (growth differentiation factor 10)
- UBASH3A (ubiquitin associated and SH3 domain containing A)
- MSLN (mesothelin)
- CNGB3 (cyclic nucleotide gated channel subunit beta 3)
- NUDC (nuclear distribution C, dynein complex regulator)
- CSF1 (colony stimulating factor 1)
- PTPN21 (protein tyrosine phosphatase non-receptor type 21)
- HLA-DRB4 (major histocompatibility complex, class II, DR beta 4)
- DDX28 (DEAD-box helicase 28)
- FILIP1L (filamin A interacting protein 1 like)
- NAGLU (N-acetyl-alpha-glucosaminidase)
- CHRNA4 (cholinergic receptor nicotinic alpha 4 subunit)
- CRH (corticotropin releasing hormone)
- GH1 (growth hormone 1)
- GAL3ST4 (galactose-3-O-sulfotransferase 4)
- CD96 (CD96 molecule)
- NRG2 (neuregulin 2)
- TAPT1 (transmembrane anterior posterior transformation 1)
- PTTG2 (pituitary tumor-transforming 2)
- RPS4Y1 (ribosomal protein S4 Y-linked 1)
- CPN1 (carboxypeptidase N subunit 1)
- MAPK8IP3 (mitogen-activated protein kinase 8 interacting protein 3)
- TSNAXIP1 (translin associated factor X interacting protein 1)
- TRO (trophinin)
- KCNH1 (potassium voltage-gated channel subfamily H member 1)
- P2RX7 (purinergic receptor P2X 7)
- NOS1AP (nitric oxide synthase 1 adaptor protein)
- SAMD4B (sterile alpha motif domain containing 4B)
- ARMC9 (armadillo repeat containing 9)
- FGB (fibrinogen beta chain)
- BGN (biglycan)
- ABCA4 (ATP binding cassette subfamily A member 4)
- ANKMY1 (ankyrin repeat and MYND domain containing 1)
- ALPI (alkaline phosphatase, intestinal)
- LST1 (leukocyte specific transcript 1)

Decreased expression (99):
- MOB3B (MOB kinase activator 3B)
- PIGL (phosphatidylinositol glycan anchor biosynthesis class L)
- TAGLN3 (transgelin 3)
- DLK2 (delta like non-canonical Notch ligand 2)
- MRPS18C (mitochondrial ribosomal protein S18C)
- OR7E47P (olfactory receptor family 7 subfamily E member 47 pseudogene)
- PLBD1 (phospholipase B domain containing 1)
- TXLNG (taxilin gamma)
- NDP (norrin cystine knot growth factor NDP)
- CLDN11 (claudin 11)
- GMEB1 (glucocorticoid modulatory element binding protein 1)
- ZNF391 (zinc finger protein 391)
- ABHD18 (abhydrolase domain containing 18)
- ARHGAP10 (Rho GTPase activating protein 10)
- FAT4 (FAT atypical cadherin 4)
- NLGN1 (neuroligin 1)
- RIN1 (Ras and Rab interactor 1)
- A1CF (APOBEC1 complementation factor)
- ZNF767P (zinc finger family member 767, pseudogene)
- KLF3 (KLF transcription factor 3)
- AMDHD2 (amidohydrolase domain containing 2)
- PLEKHO1 (pleckstrin homology domain containing O1)
- ZNF239 (zinc finger protein 239)
- EBF2 (EBF transcription factor 2)
- RNPEPL1 (arginyl aminopeptidase like 1)
- MYLIP (myosin regulatory light chain interacting protein)
- SYTL2 (synaptotagmin like 2)
- MPP3 (MAGUK p55 scaffold protein 3)
- NEAT1 (nuclear paraspeckle assembly transcript 1)
- GLDC (glycine decarboxylase)
- ATAD5 (ATPase family AAA domain containing 5)
- BEND5 (BEN domain containing 5)
- ANKFY1 (ankyrin repeat and FYVE domain containing 1)
- JCAD (junctional cadherin 5 associated)
- SLC35F6 (solute carrier family 35 member F6)
- ZNF227 (zinc finger protein 227)
- KPTN (kaptin, actin binding protein)
- PARD6A (par-6 family cell polarity regulator alpha)
- CCS (copper chaperone for superoxide dismutase)
- PRB3 (proline rich protein BstNI subfamily 3)
- HOXA6 (homeobox A6)
- ARL14 (ARF like GTPase 14)
- RTL10 (retrotransposon Gag like 10)
- RRAGB (Ras related GTP binding B)
- DNAJC28 (DnaJ heat shock protein family (Hsp40) member C28)
- CNNM1 (cyclin and CBS domain divalent metal cation transport mediator 1)
- CYP7B1 (cytochrome P450 family 7 subfamily B member 1)
- MGC12488
- ZNF711 (ZFX family zinc finger ZNF711)
- SLC20A2 (solute carrier family 20 member 2)
- IL17RA (interleukin 17 receptor A)
- H4C5 (H4 clustered histone 5)
- CFAP69 (cilia and flagella associated protein 69)
- TGFBI (transforming growth factor beta induced)
- THNSL1 (threonine synthase like 1)
- UNC13B (unc-13 homolog B)
- NSUN6 (NOP2/Sun RNA methyltransferase 6)
- VGF (VGF nerve growth factor inducible)
- LMTK1 (lemur tail kinase 1)
- FANCE (FA complementation group E)
- GMPR (guanosine monophosphate reductase)
- PDE8B (phosphodiesterase 8B)
- ADAM23 (ADAM metallopeptidase domain 23)
- CNTNAP3B (contactin associated protein family member 3B)
- PADI1 (peptidyl arginine deiminase 1)
- ZNF137P (zinc finger protein 137, pseudogene)
- NOL12 (nucleolar protein 12)
- PLA2G7 (phospholipase A2 group VII)
- POLR1F (RNA polymerase I subunit F)
- USP27X (ubiquitin specific peptidase 27 X-linked)
- ST3GAL5 (ST3 beta-galactoside alpha-2,3-sialyltransferase 5)
- PPP4R3B (protein phosphatase 4 regulatory subunit 3B)
- BAG4 (BAG cochaperone 4)
- ADPRM (ADP-ribose/CDP-alcohol diphosphatase, manganese dependent)
- FCF1 (FCF1 rRNA-processing protein)
- PCYT2 (phosphate cytidylyltransferase 2, ethanolamine)
- SAYSD1 (SAYSVFN motif domain containing 1)
- INCENP (inner centromere protein)
- EXOC6B (exocyst complex component 6B)
- SALL2 (spalt like transcription factor 2)
- UAP1L1 (UDP-N-acetylglucosamine pyrophosphorylase 1 like 1)
- ALS2CL (ALS2 C-terminal like)
- RPL23AP32 (ribosomal protein L23a pseudogene 32)
- CDK3 (cyclin dependent kinase 3)
- MBTPS2 (membrane bound transcription factor peptidase, site 2)
- PCDHGB5 (protocadherin gamma subfamily B, 5)
- AGMAT (agmatinase (putative))
- YY2 (YY2 transcription factor)
- TRIM66 (tripartite motif containing 66)
- C5 (complement C5)
- GTF2A1 (general transcription factor IIA subunit 1)
- FLT4 (fms related receptor tyrosine kinase 4)
- MRM1 (mitochondrial rRNA methyltransferase 1)
- IPO8 (importin 8)
- SLC16A10 (solute carrier family 16 member 10)
- CNIH3 (cornichon family AMPA receptor auxiliary protein 3)
- PLPPR4 (phospholipid phosphatase related 4)
- ABCA3 (ATP binding cassette subfamily A member 3)
- PDE12 (phosphodiesterase 12)
